# ZKSCAN7

Organism: Homo sapiens
Source: CM4AI KOLF21J CRISPRi Gene Perturbation Atlas, Harmonizome

Up-regulated genes (236):
ABLIM3, ACOX2, ADAM18, ADAMTS12, ADORA1, AKR1C2, AMIGO1, AMIGO3, ANLN, ANXA13, APEX2, ARHGEF38, ARRB2, ASCL1, ATG13, ATOH8, ATP1B2, ATP5IF1, ATXN2L, AURKA, AVP, AVPR1A, AWAT1, AZI2, BMP10,
C11orf96, C12orf71, C1orf141, C1orf202, C20orf202, C20orf204, C6orf58, CAMK2N2, CARF, CARMIL3, CASP4, CATSPER4, CCN6, CCNI2, CCR8, CD19, CD5, CD52, CDCA5, CEACAM8, CFAP99, CH25H, CLDN9, CLEC18A, CMPK2,
COPZ2, CRHBP, CRX, CRYAA, DEPP1, DEUP1, DHFR2, DLL4, DNAH8, DNAJC4, DOK7, DYNLRB2, EBF3, EFCC1, EIF3CL, EIF3E, ELOVL3, ERGIC3, FAM151A, FAM246C, FBXL22, FCER2, FLG2, FMR1NB, FN3KRP,
FOLR1, FOXD2, FSCN3, GABRA1, GDA, GEMIN4, GGT5, GIPR, GJA9, GJC2, GLIPR1L2, GMNC, GNRH1, GOLGA7B, GPC3, GPR22, GPR62, GPR82, GRAP2, GREM1, GSTT4, H4C14, HAS1, HCRTR2, HLA-DQA2,
ICA1L, ICAM3, ICAM5, IGSF22, IL1RN, IPO4, IRX4, JUN, KCNK7, KHDC3L, KLK7, LORICRIN, LOXL4, LTA, LY6G5C, LY6G6C, MBD3L3, MED15, MEIOSIN, MEP1B, MISP, MORN2, MOS, MPIG6B, MRFAP1,
MS4A5, MSANTD5, MST1, MUC20, MYEOV, NAPRT, NAT16, NAT2, NBPF9, NLRP3, NOBOX, NOTUM, NPPA, OLAH, OOSP3, OOSP4A, OR2AG1, OR2J2, P2RX3, P2RX7, PATE2, PCDHAC2, PCDHB4, PCDHGB7, PCP4L1,
PDE6C, PIK3IP1, PLEKHG7, PLIN1, PLXNA4, PNPLA1, PPP1R14D, PPP1R3B, PPP1R42, PRICKLE4, PRKCI, PRR4, PSCA, PSMD8, PTBP3, PTPRQ, PYROXD1, RACK1, RAD50, RASGRF1, RELN, RNF227, RNF39, ROS1, RPS20,
RPS23, RRAD, S100A14, SCNN1B, SDSL, SECTM1, SELL, SFMBT1, SFTPB, SGCG, SIGLEC15, SIX1, SKIDA1, SLC22A10, SLC25A34, SLC3A2, SLC41A3, SLC5A1, SNRPB, SP9, SPATA31G1, SPATA31H1, SPATS2, SRGN, STAP2,
STMN2, STOML3, STRC, SUGCT, TAS2R31, TAT, TBX20, TEX101, TIMM21, TKTL1, TMEM191B, TMEM237, TMEM52B, TMEM86B, TPPP, TPPP2, TPPP3, TREX2, TRPC5OS, TRPM1, TRPV3, TSPO, TTLL2, UGT2B4, UPF1,
VCX3A, VWA3A, WDR64, ZACN, ZDHHC18, ZNF160, ZNF236, ZNF345, ZNF679, ZNF770, ZNF789
